# RS-45041-190

Organism: Homo sapiens
Source: Enrichr library LINCS L1000 Chem Pert Consensus Sigs
Set type: genes differentially expressed after treatment with a drug or compound
Resource: https://maayanlab.cloud/sigcom-lincs/#/Download

Up-regulated or higher (244):
CSRP1, LAMP5, CCL2, PEBP1, MATN2, ACOX2, PTGER3, ITGAM, CAPG, MYB, DDAH2, CDH2, IGFBP5, UBA6, GALNT3, CDH3, CXCL8, SYK, HMGB2, CES1, LYN, BCHE, ACTN1, UGCG, SLC1A3,
SOX9, ATAD2, GAP43, KRCC1, PARP2, CCNB1, CPVL, AZIN1, PALLD, ITGAE, ARG1, CA2, STMN1, COQ8A, PEG3, PPP1R16B, GREM1, LCP2, TFF3, MELK, SLC1A4, DIRAS3, PLK2, BAZ2B, B3GNT2,
FLNA, PLSCR4, FHL1, PCP4, DHFR, SMPX, TIMP3, SORBS1, RNF43, ATXN1, CXCL12, MS4A4A, USP6NL, RBP1, EPCAM, APEX1, CASP2, HSD11B2, BEX1, CD200, TMOD3, ANK2, IFRD2, TESC, ALCAM,
CHI3L1, MTERF3, ARPC3, BMP7, ZNF652, MEIS1, IER5, IQGAP1, LAT2, EMX2, SLC12A8, HTR2B, MYOT, C1QBP, PNMA2, HOXA5, ABCA6, ESR1, ID4, SMAD1, BCL2A1, CLIC5, GSTZ1, IFI27, CELSR2,
HEPH, TOP2A, PLN, TP53I3, PCYOX1, FYB1, GRB14, GBP1, CDV3, SLN, SPINK2, GGH, ABHD2, MRPL16, PSD4, PLOD2, C2CD2, RGS4, BSPRY, ITPKB, ABCB1, PRR7, TNNT1, TLK2, TPBG,
HACD3, RFC2, CFI, MAP2K6, PKP2, UTP14A, PSMB5, IRS1, SET, CXCL2, MYBPC1, DLG5, ANG, TOR1A, LEPR, ALOX5AP, UBE3B, IRF8, ZBTB20, PTPRO, RPA2, FBLN5, RTN3, CDC42EP3, MAPK14,
SMAD4, CREG1, EIF5A, OXA1L, TFF1, TNNC1, CDK1, CLDN8, DPT, SPRY1, CCNA2, PLEKHJ1, SCD, BAD, BHLHE41, EXOSC4, ST3GAL6, MYOF, ANO1, ZFPM2, TPD52L1, GAS1, MYH10, TST, IVD,
ADH1B, NEBL, PSRC1, DOK5, ALDH5A1, LMNB1, AZGP1, SLC15A2, CYBA, DMD, STAT1, CA12, CTSG, HLA-DQA1, PLA2G2A, CA3, ZNF589, HPGD, CD69, FMO2, FCHO1, JAM2, HSP90AA1, HPGDS, SIRPA,
ZBTB38, RABGAP1, NEDD8, RNF128, LSP1, CXCL3, TLE4, GADD45B, THEMIS2, ANXA3, SPRY2, IRF1, PODXL, AIF1, ASCL1, CST1, PCLAF, RGL1, C7, MSRB2, AREG, LRRC2, MMP12, MECOM, HCK,
ZFP36L2, CHL1, CYBB, CAP2, KCNJ8, CBX4, DPYSL3, TSPAN8, RPRD1A, MSR1, KCTD12, PMP2, TCAF1, NR3C1, LAMA3, OXTR, FERMT2, GUCY1A1, ECI2

Down-regulated or lower (245):
DUSP5 NCOA4 ANPEP GNG11 PACSIN2 COL11A1 S100A2 UAP1 RUNX3 ALDH1A3 MAGEA6 KRT7 TES FN1 MS4A1 KCNJ15 TNFRSF25 MT1F RRP12 PTPN13 PPP1R2 TIAM1 S100A12 SFN CHEK2
PLXNB2 WNT5B COL4A6 FTH1 PLBD1 NINL CCR7 KRT5 DPP4 NXN NLRP2 KRT17 MT1G NR4A1 KRAS STK39 ETNK1 HPRT1 ODC1 MAGEA1 KRT16 NELL2 IGFBP4 APLP2 CLEC3B
IL7R PTGS2 MIA MLLT11 TGFBR3 KRT15 DIPK1A SPAG9 KRT13 PDZK1IP1 IMPA2 ADIRF RCBTB2 NID1 HGSNAT CRIP2 CD320 GALNT7 CHST7 GNPDA1 PVALB LGALS1 ZNF395 EMP1 STOM
RHOB COL6A2 GPX7 LMNA IL1R1 CACNA2D2 MALL IFITM2 FBXW12 MMP13 MMP10 SLC16A6 PTPRM SCGB1A1 CRISPLD2 TUBB6 TXNDC9 PLEKHA5 NUSAP1 KLHL21 TRAK2 TPSB2 MAL CYB5A SCUBE2
NEFH CPM IFITM3 IL13RA2 WFDC1 FLRT3 ISCA1 HMG20B COL7A1 ITGAV SHROOM2 FST TPD52 AKR1C1 SDF4 COPA CCDC92 HOXD1 CACNA1D SPRR3 TGFBI SLC6A8 TKTL1 POLR1D SOWAHC
NTS STX2 LYPD3 SRC GALNT14 SLC3A1 HLA-DRA CNPY3 INPP5A RRAD GPRC5A LPAR6 TBC1D8 RGCC FAM13A NPTX2 SQSTM1 ITGA10 LIMCH1 TPSAB1 ABCC4 SUB1 MT2A CPA3 BPGM
KRT14 YBX3 RBPMS CHRD PRKCZ ANXA4 FBN2 CREM SSBP2 DCLK1 SUSD4 QPCT UPP1 MCAM PF4 SERPINB9 MOSPD1 GALNT2 IGFBP2 SC5D HSPA8 KAZN KRT6A TMEM204 DNAJA3
MAGEA4 HIC2 SASH1 CFD MUC4 MAGEA3 EGR1 EVC PPP4R1 HSPG2 ABLIM3 CHST2 TSPAN4 CXCL6 PSCA PLIN2 PRAME HMOX1 KAT2B EPS8 RAP2B IL24 SYNE2 COL18A1 VTCN1
CTSV AQP3 ZNF586 GDF15 CNDP2 C2CD5 APOBEC3B EZR NBL1 HOXC6 S100P PLAC8 KLF11 MCOLN1 ID1 SH2B3 METRN FOSB PTHLH GRIA2 GALNT1 SSX1 KLF2 SNAP23 NOSIP
TMSB15A TMBIM1 HBB MICAL2 LGALS2 HMGCS1 CD55 ADM IFITM1 E2F2 ARG2 DUSP2 CLGN GABARAPL1 CGA ABCC5 BICC1 CD40 PLPP1 S100A10
